# CPC017 A549 6H-dexamethasone-10.0

Organism: Homo sapiens
Source: Enrichr library LINCS L1000 Chem Pert
Set type: genes differentially expressed after treatment with a drug or compound
Resource: https://clue.io/

Up-regulated or higher (99):
AAGAB, ACO2, ADAM17, ADH5, ADRA2A, ADRA2B, ADRB3, ANP32A, APBA1, APBB1, ARFIP1, ARHGAP33, ARID5B, ARTN, ASB4, ATG9A, BCAP29, BCL6, BMAL1, BTBD2, BUB1, C11orf71, CAPN10, CATSPERG, CCDC144A,
CCDC59, CCHCR1, CCNB2, CDC14A, CLEC7A, CLIP1, COL19A1, CREB3L1, CREBBP, CTAGE11P, CYP51A1, CYTH1, DCAF6, DNAI2, DNAJC6, DYRK1B, ECPAS, EIF2S1, EIF5A, ENTREP3, ERG, ERG28, ETF1, GCLC, GLUL,
GPER1, GRIK1, GYPA, HAUS5, HBB, HNF1A, HRH3, HS3ST3A1, IDH3B, IFFO1, IL16, INTS9, IQSEC3, ITGB4, ITPR1, KDM4C, KIAA0319L, LAP3, LGI1, NCR1, NPHP4, NR4A3, NUDT9, OAT, OR10J1,
PLS1, PLXNB2, POLR2I, PPFIBP2, PPIA, PRCP, PRDM2, PRDX1, PTGDR, RAB11FIP2, RNF34, SLC5A6, SORBS3, SOS2, TCF12, TERF1, TERF2IP, THRA, TM6SF1, TNK2, TRIM13, UBQLN2, UGDH, ZNF451

Down-regulated or lower (68):
- ADAM23 (ADAM metallopeptidase domain 23)
- ADAMTS2 (ADAM metallopeptidase with thrombospondin type 1 motif 2)
- ADSL (adenylosuccinate lyase)
- AGPAT3 (1-acylglycerol-3-phosphate O-acyltransferase 3)
- AGPAT4 (1-acylglycerol-3-phosphate O-acyltransferase 4)
- AK2 (adenylate kinase 2)
- AKT1 (AKT serine/threonine kinase 1)
- ALX3 (ALX homeobox 3)
- AMACR (alpha-methylacyl-CoA racemase)
- AMOT (angiomotin)
- API5 (apoptosis inhibitor 5)
- APOE (apolipoprotein E)
- ARHGAP35 (Rho GTPase activating protein 35)
- ARMC9 (armadillo repeat containing 9)
- ATP2A3 (ATPase sarcoplasmic/endoplasmic reticulum Ca2+ transporting 3)
- ATP4B (ATPase H+/K+ transporting subunit beta)
- ATP6V0D1 (ATPase H+ transporting V0 subunit d1)
- BET1 (Bet1 golgi vesicular membrane trafficking protein)
- BGN (biglycan)
- BHLHE40 (basic helix-loop-helix family member e40)
- BNC2 (basonuclin zinc finger protein 2)
- BRD3OS (BRD3 opposite strand)
- CACNA1I (calcium voltage-gated channel subunit alpha1 I)
- CARMIL1 (capping protein regulator and myosin 1 linker 1)
- CASP10 (caspase 10)
- CDHR1 (cadherin related family member 1)
- CDK6 (cyclin dependent kinase 6)
- CDKN2D (cyclin dependent kinase inhibitor 2D)
- CEP135 (centrosomal protein 135)
- CIB2 (calcium and integrin binding family member 2)
- CLDN7 (claudin 7)
- CLN5 (CLN5 lysosomal BMP synthase)
- CREM (cAMP responsive element modulator)
- CRY2 (cryptochrome circadian regulator 2)
- CTRB2 (chymotrypsinogen B2)
- DECR2 (2,4-dienoyl-CoA reductase 2)
- DNAL4 (dynein axonemal light chain 4)
- DNPH1 (2'-deoxynucleoside 5'-phosphate N-hydrolase 1)
- DPY19L2P2 (DPY19L2 pseudogene 2)
- DYNC2LI1 (dynein cytoplasmic 2 light intermediate chain 1)
- EML3 (EMAP like 3)
- ETHE1 (ETHE1 persulfide dioxygenase)
- FAM149B1 (family with sequence similarity 149 member B1)
- FASTKD1 (FASTK mitochondrial RNA regulator 1)
- FDFT1 (farnesyl-diphosphate farnesyltransferase 1)
- FXYD7 (FXYD domain containing ion transport regulator 7)
- GABRA4 (gamma-aminobutyric acid type A receptor subunit alpha4)
- GABRP (gamma-aminobutyric acid type A receptor subunit pi)
- GP9 (glycoprotein IX platelet)
- GPRASP3 (G protein-coupled receptor associated sorting protein family member 3)
- GYS1 (glycogen synthase 1)
- HFE (homeostatic iron regulator)
- HROB (homologous recombination factor with OB-fold)
- KNOP1 (lysine rich nucleolar protein 1)
- KRT31 (keratin 31)
- LHX1 (LIM homeobox 1)
- LRRC15 (leucine rich repeat containing 15)
- MAP2K4 (mitogen-activated protein kinase kinase 4)
- MYLK (myosin light chain kinase)
- NPC1 (NPC intracellular cholesterol transporter 1)
- NPR2 (natriuretic peptide receptor 2)
- PPAT (phosphoribosyl pyrophosphate amidotransferase)
- PPP6C (protein phosphatase 6 catalytic subunit)
- PROS1 (protein S)
- RAC2 (Rac family small GTPase 2)
- SH3BP5 (SH3 domain binding protein 5)
- UGCG (UDP-glucose ceramide glucosyltransferase)
- XBP1 (X-box binding protein 1)
